BRD-K74486276_-666_MCF7_24.0_h_10.0_um
Homo sapiens, Harmonizome dataset LINCS L1000 CMAP Signatures of Differentially Expressed Genes for Small Molecules

Set type: small molecule perturbation
Association: gene-small molecule associations by differential expression of gene following small molecule perturbation
Measurement: gene expression by L1000 assay

Increased expression (76):
TRIM2, DUSP4, LDOC1, ZNF91, KRT23, SLC11A2, HSD17B2, TPM2, PLIN2, F13A1, AQP3, IFITM1, S100A6, PYGL, SCGB1D2, GLRX, NES, ELOVL6, RNASE1, FSD1, LGALS4, SFRP1, SOX9, ASPH, CD55,
PON3, LGALS1, PLAU, MSN, IFI27, 1060P11.3, FN1, TIMP1, TRD, EFNA1, NELL2, SYT1, SAT1, HSPA2, SCGB2A2, TWF2, CFD, FADS2, DPYSL3, SCPEP1, COLEC12, MTMR11, ALDOB, KRT20, TRDV3,
CD163, MFAP2, YPEL5, FDPS, CD36, CXCL14, MLLT11, HMGCS1, IL32, ANXA1, DHRS7, PLEK2, ITGA5, MVP, PSAP, SLC6A8, MSMO1, SCD, DDIT4, PRSS8, CPA3, SLC2A6, TNNT1, HEPH, VIM,
TMEM158

Decreased expression (27):
TACC3 GINS2 PLK1 QDPR PBK ODC1 ATF5 PPIF CDC6 PRPF4 KIF14 KRT10 NAT1 PNN RFC2 DMAC2L LIG1 SHCBP1 SLC4A4 ICAM3 DCPH1 CXCL13 PSMG1 CEP55 TYMS
CCNA2 ADI1
